Perturbed factor: AKT1 (DataSet_03_002)
Organism: Homo sapiens
Source: KnockTF
Method: differential expression after knockdown or knockout of a transcription factor or cofactor; direction is not given

Most changed genes, in the source's order (500):
RAI14, FGF13, SCIN, ASCL1, NCKAP5, AKT1, NELL2, ANKRD36B, FOXI1, AGR3, TNFRSF11B, LRP2, SYBU, GPAT3, HPDL, ANXA3, APOD, NDP, RRP15, S100A2, CLIC3, PRRG1, KBTBD6, ISL2, PLEKHH1,
BST2, P2RX5, SHISA2, LOC154761, LMNB1, RAMP3, TFF3, SHPRH, ATP6V0A4, PRKAR2B, ZBTB34, NUP58, EDEM3, SLC68A1, MIGA1, POLR1G, ZNF623, CRISPLD1, FRMD3, MAP4K3, MYO1A, KLHL5, ALG10, ZNRF3, ENPP7,
RLN2, GHR, L1CAM, CCNYL1, KDM1B, LCORL, FLVCR1, GMCL1, PUS7, ZBTB9, GNE, ZNF480, EMX1, SLC26A2, UBXN8, PPTC7, GPR137C, C8orf48, METTL2B, CELP, C4orf46, HCP5, PDP1, KATNAL1, ZNF879,
ARHGAP18, ACOT4, CHUK, PLEKHA1, STRADB, SLC17A5, ZNF616, TMEM87B, MICB, CALCR, RNF166, ZNF100, LYRM7, HAPLN1, PANK1, PLAT, SMAD7, NEDD4L, DSCR8, MGC16275, KLK11, MYO1E, TSEN2, TCF7L1, ZNF513,
TFF1, TTC7B, PPRC1, GEMIN5, CNNM1, TM4SF1, HPS5, RIOK1, ATP1B1, PLLP, NFKBIZ, FREM2, ATP7B, SECTM1, SH3BGRL2, HS2ST1, SETBP1, HMGCL, ARSF, SLC20A1, PRKX, OSTF1, TLE2, CHRM4, HEATR4,
ANKRD36, SULF1, GKN2, HMCN1, NFE2L3, UGT2B15, NUFIP1, CDC6, CEP72, CRIM1, LAMB1, REEP4, GCLM, SYT17, SNAPC1, TMEM63C, P2RY6, INHBB, NPNT, RBMS1, PDE4B, OR7A10, HEATR5A, LPGAT1, PIGW,
ASAP1, GRAMD1C, RPS6KC1, MAP3K21, XIRP1, SGPP2, FES, SERPINA3, N4BP2, GORAB, GPD1L, SLC16A6, POLQ, RBMXL1, ERI1, HSD17B6, PLEKHA7, CDCA7L, KRTAP4-5, MATR3, TMEM65, ERCC4, EP300, TMEM267, VPS37A,
SERPINI1, SPATA31H1, CDK5R1, S1PR3, FCF1, PIBF1, AKR7A2, QSER1, ADD3, NANP, AMD1, FHL2, RAB11FIP2, PPFIBP2, FXYD3, RLF, SLC1A1, WDR87, TMED2, ADAM2, LHX2, GABBR2, DNMT3B, MCOLN2, CDCA7,
OTUD6B, TMEM68, STXBP5, PIK3R1, SOX2, UGCG, USP31, BAMBI, IGDCC4, TMEM170B, TRMT6, RPS6KA3, ASAP2, GUF1, CBLL1, TUBB2A, GHRH, STK39, HPS3, ZNF260, UAP1L1, ZNF367, BACE2, IFI6, SPRR2C,
CCDC146, H1-2, DNAJB9, SRGAP1, NT5E, OSTM1, ELAPOR2, ZNF331, TRIM16, ARL5B, UGT2B28, CCDC159, BTBD3, CNOT12, RBM12B, KRT6A, PTGR2, CRNN, NOC3L, MTMR2, ZNF624, BAZ1A, MATN3, BNIP3L, TNFRSF10A,
MEGF9, B4GALNT2, PRDM12, ZNF792, IFI27, CDR2L, SCGB1A1, LRRC57, NIPSNAP3A, LIN7A, ZNF750, COL21A1, MGAT4A, SLC25A43, CDKN2B, GJA8, SYNGR3, RBM41, BICD1, HAND2, DDX55, C8G, SENP6, MYH10, DHX33,
LAMC1, ZCCHC9, ZIC2, NPY1R, MAP3K12, EIF5B, ONECUT2, COL3A1, TMEM59L, ELAPOR1, SLK, NIP7, ARPC4, HEATR3, RPS11, WDR36, PFAS, ZNF354A, NOM1, SPAG1, THEM4, OSBPL11, FAR1, CRYGA, ZNF782,
ESF1, H2BC21, PDZD8, DNM1, SVBP, PPID, STIM2, NPY5R, TREML1, SERPINA5, PANK3, MAK16, H4C5, FERRY3, PPP1R15B, ZP4, BLNK, ZNF791, LBR, NUBPL, SERTAD2, ZNF566, PSENEN, NKRF, PRPS2,
HOMER1, SPATA2, LOC644656, PART1, TRIM59, NDUFAF4, SPIN4, NME6, TMEM192, CFL2, TPX2, ADAT1, DYRK2, RLN3, DRD1, PGCKA1, IFI44, OR51I2, H2AC14, CHAC1, GALNT7, TCIRG1, HS3ST5, LINC01565, VSIG10L,
FAIM, SRFBP1, SLITRK6, RAB39B, CPE, KRT23, SFXN1, SEPTIN4, CTSD, G3BP2, SKIC3, RASA2, SLCO2A1, ZCCHC8, CHAC2, POLD4, CALM1, SLC41A1, LRRC58, HSPA13, TACR2, FBXW8, RRAGB, FAM193A, NAP1L2,
UGT1A1, ANKRD6, MIA, ERP27, SYTL2, MANEAL, HYCC2, MICALL1, SLC7A6, EIF1AX, SPEN, KLF5, PHAX, COXFA4L3, ZFP36L2, PAK1IP1, SASH1, PRMT3, NAT1, TXNIP, NAA16, IQCE, ADHFE1, IRX4, POMZP3,
DRAM1, NIPA1, SLC39A10, NPFF, GSC, ALDH3B2, FAM111B, NCEH1, SETD6, MYL2, NAF1, GSTZ1, TMPRSS4, GPD2, ZNF430, PPM1E, CARM1, SPA17, RNASE6, CD40LG, TMC1, PCDHB16, DSG2, BIRC6, SELENBP1,
BMP5, MID1IP1, C9orf50, KPNA3, ZNF271P, RIC1, MACIR, WTIP, ZBTB12, DNAJC17, RAP1GAP2, WNT2B, MAD2L2, ABHD13, HAUS6, SCUBE2, KBTBD7, RAB23, HOXC13, TNFRSF21, NUP160, POM121C, CACNA1F, CD177, PON2,
OLFML3, C9orf40, KITLG, BRCA1, TBC1D4, STRBP, TEKTL1, VLDLR, MAP3K5, DNAAF5, MND1, FSCN1, SOCS5, NKIRAS1, FRMPD1, TAF1A, ARSL, SOX9, GSTK1, FHL1, ODF1, CSTF2T, KIF16B, ITGA2, MUC16,
PAQR6, CRY1, NEURL2, GARIN1A, LINC02901, BYSL, IPO4, BRI3BP, TTC39B, MIR34A, H3C2, DCAF10, H1-9P, FZD7, ZNF35, PCYOX1, RANBP6, ZNRF4, PSAT1, TOX2, CIMIP1, USP37, C6orf136, OAT, CASKIN2
